Gene set: Mrtf Activates Tead-Yap Target GSE89182 3
Species: Homo sapiens
Database: Enrichr library RNAseq Automatic GEO Signatures Human
Study: GSE89182
Set type: genes differentially expressed between conditions of a GEO RNA-seq study

Up-regulated or higher (250):
GSDMC KCNN4 CCDC102B TROAP DYNC2H1 CLCA2 OPLAH ZNF37BP GABRE BMP2KL TLR5 AC112229.1 AKR7A2P1 MROH6 FOXL1 SMC6 NFIA SAT1 RAPGEF3 ACSL5 ANPEP RP11-12A20.4 CLMP NRP2 UHRF2P1
INPP5D MGST1 SCG2 RP11-231C14.4 KNTC1 CNTNAP3B ATAD5 TTF2 RP11-495P10.9 WDFY2 GPCPD1 ZNF518A NBPF8 PDCD4 ABCC2 DUSP7 SLCO1B1 OBSCN C5AR2 ZMYND8 LRG1 ADAT2 GRAMD2A ALOX15B RP11-124L9.6
PRODH RP11-810K23.9 GUSBP4 MDM4 PLEKHA6 HS3ST3A1 MT1E PGAP1 EHF HSD17B2 MT2A VSTM2L MMP28 BTBD19 CFB HMGA2 CLMB TNFSF14 ACKR4 S100A2 FAT2 COQ8A TUBE1 KCNK5 PNLIPRP3
CENPF RP11-16E23.4 NEMP2 CHGA CBX3P2 SYT8 WDR35 ANKRD36 SEMA3B PTBP2 ZBTB16 LTBP4 PCDHGB4 SLC16A14 RP11-468E2.1 FRG1KP MILR1 DDX11 SYT12 SLC37A2 KYNU MAP3K12 SLC1A3 GSTO2 SAA1
EVI2B GREP1 MST1 IFNE CCDC150 TP63 CLMN PRXL2A S100A7 SARM1 D2HGDH S100A8 RCCD1 LAPTM5 CNTNAP3 ERVMER34-1 NUDT6 RP11-474D14.2 RP3-340B19.5 HELLS FER1L4 GREB1 CASP14 ATP6AP1L SYTL1
CEP290 TSPAN19 RP11-497H16.5 AC159540.14 RTEL1-TNFRSF6B SLED1 CDC25B RLIMP1 RP11-545J16.1 PTPRN2 CD14 SH3BP2 NPIPA5 COL4A6 ADAMTSL4 RAET1E LPAR6 TFAP4 CNTRL RPS20P31 IP6K3 NPIPB4 PROM2 CCDC57 MPST
ATG16L2 IKBKGP1 SLC25A37 SYNGAP1 SLC16A5 ELOA3P PC PAN2 LTB4R SRGAP3 PRRX2 EIF4EP1 PPARGC1B NBPF9 KRT15 ASPM CPNE7 PRTG PABPC1L SAA4 FLRT2 WDR27 ADGRE2 THEM4 S100A9
NPIPB3 ACOX2 KIF20B SALL4 SAA2 CYP4F29P BCL11A RAPGEFL1 IL20RB RAB26 DLK2 SLC7A11 PIF1 CSTA PTAFR ROBO1 RP11-22B23.1 PFN1P2 PFAS NBEAL2 TMPRSS4 TNK2 SRPX2 MTSS1 TGM1
GP6 MTHFD2L C1RL SLC22A15 TNFRSF6B F5 DGAT2 TMCO6 TMT1A UNC5B BICDL1 RORC ASAP2 RIN1 PIDD1 UPP1 ATM KLHDC4 MSH5 CCDC66 GDF15 RP1-168P16.3 NPIPB5 CIT TIGD1
SRD5A1 TNFRSF25 ITGA10 CYP4F35P PTPRE TUT4 ENOSF1 ARHGEF4 MPHOSPH9 CCDC88C GPC6 PSRC1 DTWD1 RPS14P4 RP11-500M8.7 TNNI2 MOCOS SLC7A2 TREM1 ABCA12 TRERF1 MT1X R3HDM2 NKTR CA12

Down-regulated or lower (250):
GCNT4, RPE65, MCAM, RGS18, TLL1, NRG1, DNAJC6, RIGI, PALMD, SH3KBP1, CTD-2550O8.5, RUSC2, ENC1, UBE2J1, OR7E19P, TNC, RND3, PCDHA12, PPP1R3B, RP13-128O4.3, PRUNE2, GPRC6A, MYL9, MAFB, WDR1,
NEXN, TRIM45, UGP2, ISG15, SH3BGRL2, FAM124A, PDLIM5, CLSTN2, RP11-766F14.2, TLN2, MSRB3, INTS9, PARVA, MMP12, KRT8P49, RASSF3, ABHD17B, HSPB1, GATM, TLR4, NCKAP1L, HSD17B6, RSU1, PCSK5, DEFB103B,
SH3D19, TGFB2, SLC25A23, COL8A1, GKN2, GAB2, CAVIN2, TMEM158, CYFIP2, PTGER4, CCDC190, TPM2, GSN, ACTG2, C12orf75, LMOD1, PTGS2, VTCN1, TSPAN8, PLS3, TP53INP2, ATXN1, ITGB3, PRR5L, FHL2,
CFL2, KRT25, ULBP2, SPOP, FGF1, IDH2, PLEKHO1, FRG2B, DAPP1, CCN1, HEG1, GLYATL1P1, RAB32, ALPK2, PRAG1, CLU, KRT6C, ELMO2, NUAK1, RUBCNL, CHI3L1, NEK7, PDE1B, CAVIN1, BMP2,
SLC25A25, CAPN13, BDNF, IFFO2, SCHIP1, TUBA1A, RP11-544M22.13, HACD1, PLXNA4, TUBB2A, SRF, GBE1, RAB4A, EGF, AL513122.1, CSN1S1, KCTD12, KRT14, RBPMS, MGLL, MID1, IGSF21, TENT5B, ACOX3, DNAH12,
TPM4, ANKRD1, CCN2, CAP1, SBDS, PEA15, SPOCD1, MAB21L4, HSPA2, PALM2AKAP2, THRB, AC005943.2, ALDH1B1, CXCL11, NR2F2, CDC42EP3, DUSP5, MAT1A, RP11-336N8.4, RAB23, GIPC3, CLIC5, REEP1, CSRP1, ACTC1,
GBP1, HSPA1A, RP11-740C1.2, SYNPO2, LYLDT1, IL31RA, NEDD9, POPDC1, KRT80, SORBS1, MATN3, IMPDH1P10, TPM1, MGAM, MRTFB, TPD52, PALLD, YWHAH, ACTA2, CHSY3, STBD1, TUFT1, SGK1, WNT9A, ARHGAP6,
INHBA, TAGLN, CSPG4, MYLK, HEPH, NCK2, KRT8, SEMA5A, ADAMTS1, ENDOD1, TBX22, IGFBP5, PPME1, KRT6B, AL513122.2, SRGN, DRD2, SERTAD4, CHRM3, IFI27, ZNF185, TMCC2, SOX9, RUNDC1, IFI6,
CALD1, PLK2, EHD1, MYO1A, TGFB1I1, KLHL23, SPHK1, FZD5, IGF1, KRTAP2-3, VIM, GLYATL1, MYL7, TMOD1, NREP, FERMT2, INSL4, EDN1, CALB2, LCP1, NPPB, VIL1, PRKACB, ITGA1, MAGI1,
MAPRE1, PTPRN, PEDS1-UBE2V1, PDCD1LG2, GARIN1B, TNMD, OR52K3P, FHL1, ANKRD34B, ACTBP6, CCN3, GPR183, HAS3, STK26, AMPH, PDGFB, DDAH1, DIXDC1, RP11-73M18.2, PCDH7, UBL3, RTL3, GPC3, SLC6A2, SLC25A4
